Organism: Homo sapiens
Source: ChEA3 benchmark signatures
Content: genes that go up after a single transcription factor is knocked out, knocked down or overexpressed (GEO study)

Genes (255):
ABCA7, ACBD5, ACTRT3, ADGRL1, AFF4, AHNAK2, AIF1L, AK1, AKAP12, AMN1, APOE, ARB2A, ARHGAP12, ARHGAP31, ARHGAP45, ARL3, ATP1A3, ATP6V0E1, ATP6V1C1, AXIN2, B3GAT3, B4GALNT4, BAZ2B, BCL2L15, BCL9L,
BRCA1, BST2, C1QL4, CA11, CCDC47, CCNG2, CCP110, CD24, CD68, CDKN1A, CEND1, CENPF, CEP170P1, CEP63, CHRNB1, CKM, CLIC3, CLIP2, CMIP, CMTR2, COQ10A, CORO1A, CPEB4, CRABP2, CRIP2,
CRIPAK, CSAD, CTRL, CTSB, CTSK, CYP24A1, DBP, DCAKD, DDIT3, DIXDC1, DKK4, DLG1, DLG4, DLX2, DNAAF3, DOCK11, DSP, DUSP1, E2F2, EFNA3, EIF2AK1, ELAVL3, ELL3, EML2, EMP3,
ENTPD8, ENTREP3, ERCC2, ERCC6L2, ESRP1, ETNK1, FAM111B, FBXL20, FLNB, FNIP1, FRMD8, FSD1L, FSTL3, GABPA, GCNT4, GDF15, GEM, GIP, GPR162, GRN, GTF2A1, H19, HMOX1, HOXA2, HOXA4,
HOXB5, HOXB6, HSPB1, HSPBAP1, IER3, IFFO2, IFI30, IFITM1, IFITM2, IFITM3, IFNAR1, IQCK, IRF2BPL, ITPR3, JADE2, KANK2, KATNB1, KISS1R, KLHL24, KLHL28, LEF1, LETM2, LIN54, LRCH2, LRIF1,
LZTFL1, MAP1B, MAP3K1, MAPRE3, MAPT, MC1R, MED13L, MET, MGA, MICB, MIMS1, MIR24-2, MKNK2, MLLT11, MORC3, MT2A, MUC1, NBR1, NDUFB10, NEU1, NFAT5, NFIB, NHSL3, NOTCH1, NOTUM,
NQO1, NR1D1, NRARP, NSMF, OCEL1, ORM1, OSGIN1, OSTM1, OXR1, PDCD4, PFKFB2, PFKFB4, PIK3R3, PIP4K2C, PKNOX1, PLA2G4C, PLIN3, PLS3, PPFIA3, PPM1D, PRSS40A, PTMS, QPCT, RAB11FIP2, RABEP1,
RAC3, RAPGEF6, RASA4, RCOR2, RGL2, RHOF, RIOK3, RNF168, RNMT, ROCK2, RPAP3, RPGRIP1L, RRAGC, RTN2, SAT1, SATB2, SBNO1, SCARB1, SEMA6B, SEPTIN3, SERBP1, SETX, SFN, SLC17A7, SLC2A1,
SLC4A8, SLC68A1, SLC7A8, SLCO1B7, SMC3, SNAPC1, SNAPC2, SNORD115-44, SNORD116-2, SNRNP48, SOCS4, SOX18, SP5, SPAG9, SSBP2, STAG1, STX3, SYT11, TAOK3, TBL1XR1, TCF19, TFAP4, TGM2, TIMP1, TJP2,
TMEM229B, TMEM63C, TMF1, TNFSF9, TNKS2, TNNT1, TPTE2P6, TRERF1, TRIML2, TSPAN18, TTC3, UAP1L1, UPF2, USP47, VPS13C, WASHC4, WDR35, XIAP, ZBTB35, ZCCHC12, ZFP14, ZNF114, ZNF28, ZNF283, ZNF292,
ZNF354A, ZNF382, ZNF540, ZNF667-AS1, ZNRF3

Experiment: SOX2 DEFICIENCY HUMAN GSE42937 CREEDSID GENE 349 UP
